Gene list: GSE188599 0 V 10 RESOLVIN E1 MOUSE
Species: Mus musculus
Database: Enrichr library RummaGEO DrugPerturbations 2025
Study: GSE188599
Set type: genes differentially expressed after treatment with a drug or compound
Resource: https://rummageo.com/

Up-regulated or higher (16):
Nr1d1, Ly6d, Spon2, Unc119, Adam11, Trib3, Pnldc1, Serinc2, Ihh, Rad51b, Gal3st1, Cfd, Vtcn1, Clstn3, Fbxo21, Prtn3

Down-regulated or lower (23):
Arid5b, Bcl3, Cish, Col20a1, CYP21A2, Derpc, Dpy19l3, Egfr, Elovl6, Fkbp5, Foxq1, Id2, Lama3, Lmod2, Nrg4, Pex26, Phlda1, Ppp4r4, Slc2a4, Tenm1, Thrsp, Trdmt1, Zfp445
